LJP008 HT29 24H-CGP-60474-0.37
Homo sapiens, Enrichr library LINCS L1000 Chem Pert

Set type: genes differentially expressed after treatment with a drug or compound
Resource: https://clue.io/

Up-regulated or higher (79):
- ADCY1 (adenylate cyclase 1)
- ADH1B (alcohol dehydrogenase 1B (class I), beta polypeptide)
- AKR7A2 (aldo-keto reductase family 7 member A2)
- ALDH5A1 (aldehyde dehydrogenase 5 family member A1)
- ANKRD10 (ankyrin repeat domain 10)
- APOA2 (apolipoprotein A2)
- ASPN (asporin)
- ATF3 (activating transcription factor 3)
- BANK1 (B cell scaffold protein with ankyrin repeats 1)
- BEX3 (brain expressed X-linked 3)
- BEX4 (brain expressed X-linked 4)
- CADM1 (cell adhesion molecule 1)
- CAV1 (caveolin 1)
- CDH3 (cadherin 3)
- CDKN1C (cyclin dependent kinase inhibitor 1C)
- CITED2 (Cbp/p300 interacting transactivator with ED-rich tail 2)
- COL5A2 (collagen type V alpha 2 chain)
- COLEC12 (collectin subfamily member 12)
- CRISP3 (cysteine rich secretory protein 3)
- CYP1A1 (cytochrome P450 family 1 subfamily A member 1)
- DCLK1 (doublecortin like kinase 1)
- DUSP1 (dual specificity phosphatase 1)
- EGR1 (early growth response 1)
- EIF5A (eukaryotic translation initiation factor 5A)
- ENPP1 (ectonucleotide pyrophosphatase/phosphodiesterase 1)
- FGF13 (fibroblast growth factor 13)
- FOS (Fos proto-oncogene, AP-1 transcription factor subunit)
- FOSB (FosB proto-oncogene, AP-1 transcription factor subunit)
- FRY (FRY microtubule binding protein)
- GADD45B (growth arrest and DNA damage inducible beta)
- GATA3 (GATA binding protein 3)
- H1-2 (H1.2 linker histone, cluster member)
- HERC5 (HECT and RLD domain containing E3 ubiquitin protein ligase 5)
- HLA-DQA1 (major histocompatibility complex, class II, DQ alpha 1)
- HLA-DQB1 (major histocompatibility complex, class II, DQ beta 1)
- IFITM1 (interferon induced transmembrane protein 1)
- IL6 (interleukin 6)
- ISG15 (ISG15 ubiquitin like modifier)
- KCNS3 (potassium voltage-gated channel modifier subfamily S member 3)
- LAMP3 (lysosome associated membrane protein 3)
- LGMN (legumain)
- LMO4 (LIM domain only 4)
- LOC339290
- MAST2 (microtubule associated serine/threonine kinase 2)
- MEG3 (maternally expressed 3)
- MSX1 (msh homeobox 1)
- MXI1 (MAX interactor 1, dimerization protein)
- NQO2 (N-ribosyldihydronicotinamide:quinone dehydrogenase 2)
- NR1H2 (nuclear receptor subfamily 1 group H member 2)
- NR4A1 (nuclear receptor subfamily 4 group A member 1)
- NR4A2 (nuclear receptor subfamily 4 group A member 2)
- NTS (neurotensin)
- P2RY14 (purinergic receptor P2Y14)
- PDGFRL (platelet derived growth factor receptor like)
- PDLIM3 (PDZ and LIM domain 3)
- PEG3 (paternally expressed 3)
- PLAU (plasminogen activator, urokinase)
- PMAIP1 (phorbol-12-myristate-13-acetate-induced protein 1)
- PRAME (PRAME nuclear receptor transcriptional regulator)
- PRKAR2B (protein kinase cAMP-dependent type II regulatory subunit beta)
- PRPF4 (pre-mRNA splicing tri-snRNP complex factor PRPF4)
- RBP1 (retinol binding protein 1)
- RNMT (RNA guanine-7 methyltransferase)
- RPS5 (ribosomal protein S5)
- RSAD2 (radical S-adenosyl methionine domain containing 2)
- SERPINA3 (serpin family A member 3)
- SERPINF1 (serpin family F member 1)
- SERPING1 (serpin family G member 1)
- SLC16A1 (solute carrier family 16 member 1)
- SLC16A6 (solute carrier family 16 member 6)
- STC1 (stanniocalcin 1)
- SYT1 (synaptotagmin 1)
- TCTN1 (tectonic family member 1)
- TMOD1 (tropomodulin 1)
- TMSB15A (thymosin beta 15A)
- TNNT1 (troponin T1, slow skeletal type)
- TUSC3 (tumor suppressor candidate 3)
- UCHL1 (ubiquitin C-terminal hydrolase L1)
- ZNF331 (zinc finger protein 331)

Down-regulated or lower (64):
- TM9SF3 (transmembrane 9 superfamily member 3)
- DDX10 (DEAD-box helicase 10)
- SLC5A3 (solute carrier family 5 member 3)
- S100A8 (S100 calcium binding protein A8)
- SPINK1 (serine peptidase inhibitor Kazal type 1)
- UBE2C (ubiquitin conjugating enzyme E2 C)
- TOP2A (DNA topoisomerase II alpha)
- CA12 (carbonic anhydrase 12)
- RBCK1 (RANBP2-type and C3HC4-type zinc finger containing 1)
- TM4SF1 (transmembrane 4 L six family member 1)
- KRT10 (keratin 10)
- RAE1 (ribonucleic acid export 1)
- RNPS1 (RNA binding protein with serine rich domain 1)
- H2AX (H2A.X variant histone)
- SOX9 (SRY-box transcription factor 9)
- HSPA8 (heat shock protein family A (Hsp70) member 8)
- PCNA (proliferating cell nuclear antigen)
- KLF5 (KLF transcription factor 5)
- SLC16A3 (solute carrier family 16 member 3)
- TRIB3 (tribbles pseudokinase 3)
- CANT1 (calcium activated nucleotidase 1)
- HOXA10 (homeobox A10)
- XBP1 (X-box binding protein 1)
- RRBP1 (ribosome binding protein 1)
- S100A9 (S100 calcium binding protein A9)
- S100A6 (S100 calcium binding protein A6)
- TLE1 (TLE family member 1, transcriptional corepressor)
- CDC42 (cell division cycle 42)
- PUF60 (poly(U) binding splicing factor 60)
- KRT15 (keratin 15)
- KCTD12 (potassium channel tetramerization domain containing 12)
- SLC43A3 (solute carrier family 43 member 3)
- TP53 (tumor protein p53)
- NPEPL1 (aminopeptidase like 1)
- MBNL2 (muscleblind like splicing regulator 2)
- MKI67 (marker of proliferation Ki-67)
- PRNP (prion protein (Kanno blood group))
- PTPRE (protein tyrosine phosphatase receptor type E)
- LASP1 (LIM and SH3 protein 1)
- ARFIP2 (ARF interacting protein 2)
- UBE3C (ubiquitin protein ligase E3C)
- FBL (fibrillarin rRNA 2'-O-methyltransferase)
- CEACAM5 (CEA cell adhesion molecule 5)
- MARCKS (myristoylated alanine rich protein kinase C substrate)
- CD24 (CD24 molecule)
- SOX4 (SRY-box transcription factor 4)
- PKP4 (plakophilin 4)
- TUBA4A (tubulin alpha 4a)
- UBE2I (ubiquitin conjugating enzyme E2 I)
- CDC20 (cell division cycle 20)
- YWHAE (tyrosine 3-monooxygenase/tryptophan 5-monooxygenase activation protein epsilon)
- CTBP2 (C-terminal binding protein 2)
- TMEM97 (transmembrane protein 97)
- CEACAM7 (CEA cell adhesion molecule 7)
- CCNB2 (cyclin B2)
- PNP (purine nucleoside phosphorylase)
- TIMM9 (translocase of inner mitochondrial membrane 9)
- EPN2 (epsin 2)
- FERMT1 (FERM domain containing kindlin 1)
- TACSTD2 (tumor associated calcium signal transducer 2)
- SFN (stratifin)
- ERBB2 (erb-b2 receptor tyrosine kinase 2)
- NOP56 (NOP56 ribonucleoprotein)
- ATP1B1 (ATPase Na+/K+ transporting subunit beta 1)
